Organism: Homo sapiens
Source: Enrichr library RummaGEO DrugPerturbations 2025
Set type: genes differentially expressed after treatment with a drug or compound
Resource: https://rummageo.com/

Up-regulated or higher (844):
AAR2, AARD, ABCC3, ABCC5, ABCF3, ABHD6, ABI2, ABTB3, ACBD4, ACE, ACSF2, ACSL5, ACSS2, ACTBL2, ACTL6A, ACTR8, ADCY1, ADCY2, ADD1, ADGRB2, ADGRG5, ADH5, ADPRH, ADSS1, AGRN,
AIFM2, AK3, ALDH3A2, ALDH3B2, ALDH7A1, ALG9, ALKBH3, ALKBH5, ALOX5, AMIGO3, AMPH, ANKRD10, ANKRD20A1, ANKRD30B, ANKRD49, ANXA6, AP2A1, AP2M1, APH1B, APLP1, APOBR, ARHGAP39, ARHGAP45, ARHGEF17, ARHGEF25,
ARHGEF4, ARHGEF40, ARID5A, ARL4D, ARL6IP5, ARMC7, ARMC8, ARMCX2, ASMTL, ASPH, ASRGL1, ATF7IP2, ATG12, ATOSB, ATP1A3, ATP6AP1, ATP6AP2, ATP6V1B1, ATP6V1G2, AURKA, B2M, B3GALNT1, B3GNT9, BCAM, BEX2,
BEX3, BEX4, BHLHA15, BMPR1B, BNIP2, BRD3OS, BST2, C11orf71, C19orf12, C1GALT1C1L, C20orf204, C5AR2, C5orf15, C5orf46, C8orf33, C8orf48, C8orf76, CABLES2, CABP4, CACNA2D3, CACNB1, CACNG2, CALML5, CALR, CAMK2N2,
CANT1, CANX, CAPSL, CBARP, CBFB, CBLN1, CBLN2, CCDC50, CCDC82, CCND2, CCNDBP1, CCNG1, CCR7, CD24, CD36, CD47, CD59, CD74, CDC16, CDC42SE2, CDK5R2, CDPF1, CDRT15, CDS2, CERCAM,
CERS4, CFAP251, CGGBP1, CHD3, CHD6, CHMP1B, CHMP4B, CHMP5, CHN1, CHST1, CHST14, CHST15, CHST3, CHST8, CIMIP2C, CLCN2, CLDN1, CLN5, CLSTN3, CLU, CNN3, CNTN6, COLQ, COMMD2, COPS2,
COPS3, COPS8, CPE, CPVL, CPXM2, CREB3L4, CRELD1, CREM, CRHR1, CRISP1, CRISP3, CSNK1A1, CST3, CSTF1, CTAGE9, CTSB, CTSH, CTSZ, CWC15, CWC25, CXCL1, CXCR1, CYB5B, CYP4F2, CYP4V2,
CYRIB, DBF4B, DBNDD2, DCAF11, DCDC2, DCP1A, DCUN1D1, DDAH2, DDO, DEMA1, DENND3, DENND6A, DERL1, DHRS11, DHRS12, DHRS7B, DIDO1, DISP2, DKK1, DLX3, DMBT1, DMTN, DNAJA1, DNAJB11, DNAJB5,
DNALI1, DNASE2B, DNM1, DPM1, DRC12, DRG2, DSCAML1, DSEL, DTWD2, DUSP15, DUSP6, DVL3, DZIP1L, EBAG9, EEF1A2, EFCAB12, EFCAB7, EFEMP1, EFNB1, EFS, EGFLAM, EID1, EID2, EIF2B5, EIF4E,
EIF5A2, ELMO2, ELOVL3, ENO2, ENTHD1, EPDR1, EPHB3, ERICH1, ERO1B, ESRRB, ETNK2, EVC, EXT1, F2RL3, F7, F8, F8A2, F8A3, FADS2, FAM131A, FAM135A, FAM219A, FAM78B, FANCG, FARP1,
FAXDC2, FBLN1, FBN3, FBXL2, FBXO36, FCGRT, FDXACB1, FGD5, FGFR2, FGFR4, FLNA, FLOT2, FLT4, FMNL1, FN3K, FOXD2, FOXI1, FOXI3, FSTL1, FXYD5, FYTTD1, FZD2, FZD6, FZD8, GABRQ,
GALNT17, GALT, GAS6, GASK1B, GATA2, GGH, GID8, GINM1, GJA5, GJD3, GLT8D1, GMPS, GNA14, GNA15, GNAI2, GNAS, GNAT3, GNG10, GOLGA7B, GPC1, GPC4, GPR27, GPSM1, GPSM3, GPX3,
GRAMD2A, GRB2, GRHPR, GRIK3, GRINA, GRTP1, GSDMD, GSTA3, GSTA4, GSTM2, GSTM3, GSTM4, GSTP1, HACD4, HDAC7, HEXIM2, HFE, HID1, HLA-DQA2, HLA-DQB2, HLA-DRA, HLA-DRB1, HLA-F, HMGB1, HMX2,
HOXB4, HOXB6, HPCAL1, HPN, HS3ST1, HSD17B12, HSD17B4, HSPB8, HTRA1, IFI6, IFITM1, IFITM10, IFITM2, IFITM3, IFT52, IGDCC3, IGFBP2, IGFBP4, IL4R, IMPG2, INF2, INSIG2, IRX1, IRX2, ISG15,
ISOC1, ITGA3, ITM2B, JAZF1, JHY, JPH2, JPT1, KATNAL1, KCNAB2, KCND3, KCNQ1, KCTD15, KCTD2, KCTD6, KDM4D, KIF26A, KLHL9, KLK10, KNDC1, KREMEN2, KRT14, KRT15, LAMTOR3, LCMT2, LEPROT,
LGALS1, LGALS3BP, LIPK, LITAF, LLGL1, LMAN2L, LMNB2, LMX1B, LOXL1, LOXL2, LRCH3, LRG1, LRRC14, LRRC59, LRRN2, LUM, LXN, LYRM7, MAB21L4, MACIR, MACROH2A1, MAGED2, MAGEF1, MAGI2, MAMDC2,
MAP1LC3A, MAP2K4, MAP3K3, MAP6, MAPK13, MAPK7, MAPK9, MASTL, MAT2B, MBD4, MBOAT7, MCAM, MCC, MED4, MED7, MED9, MGAT4B, MGP, MICB, MICU2, MIEF2, MIMS2, MLEC, MLF1, MNS1,
MPHOSPH8, MPPE1, MRGBP, MRGPRE, MRPS22, MSX2, MT1G, MTCL2, MTRFR, MUCL1, MUSK, MYEOV, MYNN, MYOZ1, MZB1, N4BP2L1, NAA60, NALF1, NALF2, NANOS1, NATD1, NAXD, NBPF6, NDFIP2, NDNF,
NECTIN2, NEK8, NELFCD, NHERF1, NKX6-1, NMT2, NOSTRIN, NPEPL1, NPTXR, NRG2, NRG3, NT5C1A, NTNG2, NUCB2, NUDT4B, NXPE3, OBSL1, OGFR, OGG1, OLIG1, OPRL1, OR51D1, OSER1, OSTM1, P3H4,
PACSIN1, PADI3, PAIP2, PAIP2B, PAQR4, PAQR7, PARL, PARP3, PAX2, PAX6, PCCA, PCCB, PCDHA11, PCDHA5, PCDHAC1, PCDHAC2, PCDHB10, PCGF2, PCYT1A, PDE12, PDE1C, PDGFD, PDHB, PDIA6, PDK2,
PFN2, PGAM2, PGBD5, PHAX, PHF10, PHF21B, PIGT, PIGU, PIGX, PIGZ, PIH1D2, PITX2, PKIA, PLAAT1, PLAAT3, PLAAT4, PLCB1, PLCD3, PLEC, PLEKHA3, PLEKHH3, PLPP6, PLSCR4, PLTP, PLXDC2,
PNMA8A, POGLUT2, POMP, POTEI, PPP1R1B, PPP1R2, PPP1R9B, PPP2R2B, PPT1, PRAF2, PRDM11, PRELID3B, PREX1, PRICKLE2, PRIMA1, PRKACB, PRKCD, PRNP, PROCR, PRPF18, PRR15L, PRR36, PRSS2, PRSS23, PRTG,
PSG8, PSMD2, PSMD6, PSORS1C2, PTPRE, PTPRU, PXK, PXMP4, RAB18, RAB22A, RAB39B, RAB43, RAB5C, RABL3, RAC2, RAD51D, RAMACL, RBKS, RBM23, RBM38, RBP4, RBP5, RBPMS2, RECK, REEP2,
REEP3, REEP5, REM2, RET, RFT1, RGL3, RGS12, RGS19, RHOQ, RILPL2, RIMBP3, RIMS4, RIPPLY3, RNASE7, RNF114, RNF121, RNF130, RNF139, RNF157, RNF180, RNF214, ROPN1L, RPN2, RPP14, RPSA2,
RRAGA, RSRC1, RTF2, RTN2, RTN3, SAA2, SACK1D, SAMD13, SAP30BP, SAP30L, SARDH, SCAMP5, SCARA3, SCD5, SCGB1D2, SCGB2A2, SDC2, SDHD, SDSL, SEC61A2, SEC62, SELENOK, SELENOT, SEPTIN8, SERP2,
SERPINA1, SERPINA6, SEZ6L2, SGCB, SH3BGRL, SHB, SHH, SHISA2, SHISA4, SHMT1, SIAE, SIDT2, SIGLEC15, SIRPA, SIVA1, SIX2, SKA1, SLC12A4, SLC22A17, SLC25A30, SLC25A35, SLC38A3, SLC43A3, SLC46A3, SLC49A3,
SLC9A7, SLC9D1, SLCO4A1, SLFN13, SLU7, SMIM24, SMOX, SMU1, SMYD2, SNN, SNTB2, SNX1, SNX21, SNX24, SNX7, SOAT2, SORBS3, SOX18, SOX9, SP6, SPA17, SPART, SPATA2, SPATA20, SPATA24,
SPATC1L, SPCS1, SPCS3, SPECC1, SPINDOC, SPINK13, SPMAP2, SPOCD1, SPPL2A, SPSB4, SPTSSB, SRC, SRP68, SSR3, ST20-MTHFS, ST6GALNAC2, STARD3, STIMATE, STK17A, STK32B, SUCLA2, SULF2, SULT1A2, SUMO2, SUSD5,
SYS1, SYT17, SYT9, TAF1B, TCEA2, TCEAL6, TCF7, TCF7L1, TCFL5, TDO2, TDRD10, TECR, TEKT4, TENT5A, TENT5B, TESK1, TEX15, TEX9, TFDP2, TFE3, TGFB1, TGFB1I1, THNSL2, TIMP2, TINF2,
TIPE3, TK1, TKT, TLCD2, TLN1, TMC6, TMED7, TMEM107, TMEM11, TMEM26, TMEM41A, TMEM86A, TMEM92, TMPRSS6, TMT1B, TMX4, TNFRSF12A, TNFSF12, TNK2, TNS2, TOM1L2, TOMM34, TOP2A, TP53I3, TP73,
TPGS1, TPM1, TRA2B, TRAPPC9, TRIM16, TRIM58, TSKU, TSPAN17, TSPAN31, TSPAN4, TSPAN5, TSPYL2, TTC12, TTI1, TTLL7, TUB, TUBB2B, TUBB3, TUBB4A, TUBG1, TUBG2, TUNAR, TUSC3, TVP23B, TWSG1,
UBA3, UBA5, UBAC2, UBAP1, UBB, UBE2D3, UBE2R2, UBL3, UGT1A6, UNC5A, UNC5D, UNK, UPK2, USP11, UTP23, VPS52, VWA5B2, WASHC3, WBP2, WDR53, WFDC2, WNT5A, WSCD1, WT1, WWC3,
WWOX, YWHAB, YWHAQ, ZBTB18, ZBTB8B, ZC3H3, ZCCHC10, ZDHHC2, ZDHHC8, ZFP28, ZFTRAF1, ZIK1, ZMAT2, ZNF135, ZNF177, ZNF211, ZNF219, ZNF229, ZNF257, ZNF287, ZNF34, ZNF350, ZNF354B, ZNF43, ZNF439,
ZNF486, ZNF503, ZNF506, ZNF572, ZNF582, ZNF583, ZNF639, ZNF677, ZNF7, ZNF726, ZNF730, ZNF738, ZNF880, ZNF98, ZNG1A, ZNG1E, ZPR1, ZSCAN1, ZSCAN18

Down-regulated or lower (839):
SPRR2E, WFIKKN1, ABHD3, APCDD1, MARS1, ESRP2, ZNF397, RSL1D1, TAB1, ETFDH, RPRM, VAMP1, CCNL2, TXNDC5, SDAD1, AP5Z1, CCDC146, YWHAH, TMEM52, PRCC, SYBU, SMPD3, LENG9, TSPAN3, SERPINB5,
SELENBP1, LRRC10B, KLRG2, GTF2IRD2B, NT5DC1, TOP3B, PKHD1L1, SLC26A9, SMAGP, PNPLA7, CD82, SMPDL3B, MMP1, CNKSR3, UTP14A, LGI2, STK38L, GATM, HMOX1, TMEM144, SLITRK5, NOCT, FSCN1, PMM2, VCPKMT,
ABCF2, ADH7, ASH2L, SLC6A9, HIBCH, TEX47, CLUH, NUP54, ABCB8, KCNK1, TARS1, ACO2, PLEKHG6, MTDH, PODXL2, ACP6, GBGT1, JAK3, ALG8, ATP9B, SLC5A9, PDSS2, RPL9, MEIS2, SLC7A11,
LIAS, IMPACT, CNIH3, BTN3A2, SLC5A6, HADH, PTDSS1, PIK3C2G, NLRP2, KRTAP5-4, FAM220A, CALU, STX1A, RNF152, SLC12A6, SLC11A2, SCFD2, NDST4, PTPRF, SLC16A9, EIF2D, PADI2, TENM2, CBX2, ZMYND12,
HS3ST6, EPHB4, CAMK1D, NUP188, AKR1C1, KLHL17, GPT2, MAPK8IP1, ZNF783, NAP1L5, GREB1L, TOM1, RCC1, GTPBP1, KRT19, BRD1, ZNF655, ZBTB14, PABPC4, ZNF467, PPFIA3, LAMC2, SORD, MICAL1, TMEM164,
EIF3L, SPAG17, SDHA, IMPDH2, GABPB2, RPL7L1, PRR22, ARTN, NUDT9, RASAL1, SMARCB1, ANO9, SLC9A7, EEF1A1, CPT2, EPHA1, LIMK1, CEACAM5, USO1, EGFL7, SLC37A3, RBM20, SDR42E1, SYT7, NARS2,
PHGDH, SYNE3, GNPNAT1, MED21, NKD2, RIOK1, IDH1, GAS2L1, RAB12, MT1E, CACNB3, ERLIN2, RGS2, PIR, SRSF8, GLT8D2, MYO1D, HDAC9, ZBTB45, RASAL2, GLMP, SLC30A9, CREB3L4, ASL, KRABD3,
FBXL16, POLDIP2, PLA2G4E, GRSF1, DAPL1, INTS5, ZNF587B, DNPEP, AGK, GALNT15, RNF220, CABYR, FZD9, TOX3, HOXD3, SLC45A3, PDIA5, CDC42EP5, TNFRSF25, RHBDD3, ACAA1, NUB1, RPP25, SLC44A4, MFSD12,
GPR157, NOXO1, CRIP3, SND1, RMC1, VDAC2, PTGR3, ZC3H8, TAF3, VWA5A, GPAT3, IL20RA, TSPAN6, LAPTM4B, SLC16A6, DVL1, IL18, SFTPA2, RYK, GMDS, TRAPPC12, C17orf58, FCHO1, NFKBIL1, ALDH3B1,
SERBP1, RCOR2, HIBADH, GPR35, RERG, TOLLIP, KLF4, PRKG1, EIF2B4, ETFRF1, SPATS2L, TM2D2, TMEM33, PHLPP1, PLPP5, RTL8B, ATOH1, SLC35G1, AP4M1, SCARB2, LSM1, PDLIM4, CABLES1, UGT2B7, BAIAP3,
SYTL4, SCGB3A2, SEH1L, HIPK2, PSMA8, TNFRSF1B, MRPS35, GGCT, ATP6V1C2, HDHD5, SLC27A4, PDE4DIP, LMBR1L, SLC25A13, FAR2, HES2, ALDH18A1, XYLB, MFAP2, PDE9A, NREP, SMURF1, ACTR3B, FREM3, SLC12A8,
TMEM94, ZNF746, PAICS, PLG, SURF6, ATAD3C, MS4A15, ARHGAP10, ALG1, LPAR1, SAPCD2, CCT6A, RNF144A, DESI2, PLEKHA2, RINT1, RGS22, SFXN2, RAB31, CAAP1, AHCYL2, ASB13, INTS8, LZTR1, ST6GALNAC1,
NADK2, TSC2, DLGAP3, MAPK10, RABEPK, GRID1, NRN1, TSPYL5, SLC66A2, BMAL1, CDC42EP1, ALDH2, PPP1R14C, KLF11, NANS, CRCP, APH1A, DAB2IP, UPP2, EPS15L1, SRD5A1, PITPNB, MEX3A, CHFR, PLEKHG4B,
TNPO3, CYP51A1, VPS26B, REPIN1, ADGRA2, L3MBTL2, UTP3, ACADS, C3orf70, ACVR2B, CDKN2A, SNUPN, HADHA, MICALL1, FKBP7, MUC1, BHLHE41, TRAPPC14, IGF2BP2, CGREF1, UCHL1, CDC50B, EEF1G, MYC, METAP1D,
POLR3G, NUP42, SINHCAF, ARPC1A, FKBP14, TMEM62, ADCK1, TECPR1, ZNF282, MTURN, CIZ1, CORO2A, KIAA0513, GPR153, KLHL8, TUBB2A, DEGS2, SSPN, FOXA3, MDH2, TNNT1, MARCKS, TMTC1, TRPM4, TDP2,
MTERF3, ABCC10, STRADB, GABRD, PLBD1, TRAP1, TRAF3IP2, PYGO2, RHOT2, PTK6, PABPC1, ADAM9, NDUFA10, NHLRC3, HADHB, ITPK1, SLC25A38, LRRFIP2, STYK1, HEXB, PLCD1, KCNC3, CCSER1, RNF183, LRRC37A3,
CTSV, TBL2, ARRB2, ZNF598, NKX3-1, RNF138, COASY, CTDP1, KRCC1, GORASP1, THNSL1, ANG, GGA1, GLS2, MSTO1, SRP72, CPNE3, MKRN1, ELF3, RETREG1, PLEKHN1, AMPD2, RPSA, LRFN4, MED15,
PSMD4, LNP1, CKAP4, SRMS, ZNF483, IFT56, NADK, ATIC, ATP2A3, ADH1C, SCAND3, CKMT1A, P3H3, ALDH1L2, LARGE2, DAPK1, TMEM39B, UBE2K, SPOCK1, SKAP2, XRCC6, TBC1D2B, FGFR1OP2, C1orf198, C15orf62,
SLC35E2B, TPM3, TTC7A, MRRF, GGCX, DKC1, PKN1, RPS6KA3, YARS1, BDKRB2, NAAA, EVL, MON1A, SLC4A2, SLC15A3, SGPL1, RNF145, FOXN3, NPAS2, CDK5RAP3, ATXN7L1, B4GALT2, MORC2, CDK18, MLXIPL,
USP25, RNASE4, BPGM, CCNP, NOTCH1, SHMT2, ULBP3, NOB1, PNCK, ANKRD22, CSTA, PITHD1, CNTNAP2, SGPP2, SMAD9, LTAP1, TDP1, ZNF212, RAMP1, CTDSPL, C1R, NUDCD3, CPSF4, THSD7A, ARG2,
TRIB2, CCDC91, ZDHHC1, HAUS4, POLR3C, SRPK3, GCLC, CPNE7, SLC25A37, S1PR2, FAM24B, CHPF2, BAG4, NDUFAF1, SGSM3, EIF4EBP1, VASN, PRPF40B, TUSC1, ZNF541, STK39, LTBP3, ARHGAP6, SLC1A5, MPST,
UAP1, IL12RB2, RAET1E, RBFA, SACK1F, CSAD, MRPL13, DERL3, RAPGEF3, GNB4, TUBA1C, CRTC1, RIPK3, SOX11, LETM2, SLC26A7, CKMT1B, MAPKAP1, MAPKAPK2, TIMM44, FAM131B, TSPAN12, TFAP4, CDC42EP3, CCN4,
PPFIBP1, CAPN9, CCDC88C, RABGAP1L, CYB5R1, GALNT12, SLC17A5, KCNS3, LDLRAD3, RPL36A-HNRNPH2, NDUFS2, ANTXR2, JOSD1, COX19, NAIP, TNFRSF11A, RBM28, QTMAN, SH3BGRL2, NIPAL2, ABCC4, EHD3, PTGES, GALM, PICK1,
CLDN12, CTSK, NOA1, PROSER2, TMPRSS3, RNF212, YKT6, KANSL1L, MEST, LMNA, RNF185, ELP2, SNX8, INPP5B, SLC50A1, FOXK1, GALNT1, C1QTNF6, UBQLN4, PIEZO2, AATF, RGS14, SLC9A9, TBL1X, GUCY1B1,
KLHL22, TTLL12, RRAGD, ETS2, FYCO1, UTP25, PTCD1, GADD45A, ACSS3, MMS19, DECR1, TPGS2, ZNF277, MAN1B1, RPL4, SEC31A, MFSD2A, RPL14, LRCH4, SDR16C5, INPP5J, ESPN, FUT6, LAD1, RAB11FIP1,
P2RY6, FOXP2, LOC102724560, GAB2, TIAM1, PTPN23, AIFM3, NCALD, EIF3D, BARX2, KLHL13, OPLAH, PRKX, AKNA, HOXD8, GJB4, RGPD2, ATAD3B, TMEM168, FTCDNL1, FZD1, EVA1C, POF1B, RTN4RL2, ZBTB48,
TNNI3, ZFP37, PRAC2, FAT1, TMEM209, RRP7A, LEF1, SLC8B1, GPHRA, SERPINI1, PMVK, POC1B-GALNT4, ENTREP3, PLPBP, TCAF2, TSPAN9, CERK, PRKAG2, ING3, ZNF385B, NVL, ENTR1, AKR7A3, DDHD2, GLI3,
NRIP3, TES, SPMIP5, H2AC25, RUNX3, GNAI1, NAPG, TMEM117, RAB36, INAVA, RPL7A, RASGEF1B, RPL3, ZFHX4, BZW2, DIPK2A, CLASRP, CCN6, CEACAM1, ELF5, INTS12, ICA1, LRFN3, FBL, TRIM68,
B3GAT1, ARVCF, SLC35D4, TCF25, TARBP1, ASCC2, RBFOX2, OSBPL8, PAG1, TADA2A, VCAN, SYT13, SALL3, TPO, TFR2, LIMS3, P2RX2, CTSC, SH2D2A, ENTPD3, IFI16, DHX34, POLR1F, RPL12, FABP5,
RTCB, DIAPH2, NUS1, LDHD, MIA3, MCMDC2, XK, SPATA6, OPN3, CAMKK1, ADAM15, ZC3HC1, KLF5, MYD88, TMEM184B, BACE2, ATP8A1, URI1, ANKRD54, RORB, AQP3, ACAP3, LRSAM1, LNX1, EPRS1,
CYP2J2, TBC1D13, TMEM64, CACNA2D1, BAIAP2L2, STK26, STEAP1, CSNK1D, VWF, PRELID3A, TARS2, MAPRE2, ISG20, IFT140, GSTK1, NDUFA5, TMT1A, GATA6, RHOU, NOP53, IQGAP3, CGN, SIX1, TLE2, CHEK2,
WLS, CCT3, ILF2, AVEN, RBM6, PTGER3, LRRK1, MTHFD1L, FASTKD4, TATDN3, PARP8, SLC44A5, MAP3K6, STMP1, CCNO, LENG8, EEF2, DIPK1B, BRF2, RARRES1, STAT5B, FAM114A1, KLF8, GLIPR2, COMMD8,
SLIT2, RDH13, ARHGAP1, GPR37, THOC5, PRXL2B, MTAP, INTS11, PROSER1, SPDYC, STRBP, PCDH20, TAF1C, THBS3, FCHSD2, CLIP4, EPHA7, CDKN2B, TTC9, ZNF862, CNDP2, PGGHG, BAIAP2L1, SMARCAD1, MARK2,
DNAAF5, HIP1R, ASAH1, ZNF844, PGM1, PTAFR, CSNK1E, NFE2L3, EIF3B, MAD1L1, STEAP4, ZNF777, SYTL3, PLEKHG7

Gene list: GSE216540 10 V 6 FULVESTRANT HUMAN
Study: GSE216540
